bupropion-5782
Homo sapiens, Harmonizome dataset CMAP Signatures of Differentially Expressed Genes for Small Molecules

Set type: small molecule perturbation
Association: gene-small molecule associations by differential expression of gene following small molecule perturbation
Measurement: gene expression by microarray

Increased expression (99):
- AFF2 (ALF transcription elongation factor 2)
- ALPK1 (alpha kinase 1)
- APC2 (APC regulator of Wnt signaling pathway 2)
- AREG (amphiregulin)
- ARTN (artemin)
- BAAT (bile acid-CoA:amino acid N-acyltransferase)
- BTBD8 (BTB domain containing 8)
- C8A (complement C8 alpha chain)
- CA2 (carbonic anhydrase 2)
- CARTPT (CART prepropeptide)
- CCNP (cyclin P)
- CCT6B (chaperonin containing TCP1 subunit 6B)
- CD3D (CD3 delta subunit of T-cell receptor complex)
- CD40 (CD40 molecule)
- CEL (carboxyl ester lipase)
- CELF2 (CUGBP Elav-like family member 2)
- CELSR1 (cadherin EGF LAG seven-pass G-type receptor 1)
- CFAP70 (cilia and flagella associated protein 70)
- CLDN10 (claudin 10)
- CYP2C9 (cytochrome P450 family 2 subfamily C member 9)
- DAAM2 (dishevelled associated activator of morphogenesis 2)
- DENND3 (DENN domain containing 3)
- DHRS12 (dehydrogenase/reductase 12)
- DOCK6 (dedicator of cytokinesis 6)
- DOK2 (docking protein 2)
- DUSP1 (dual specificity phosphatase 1)
- EDN1 (endothelin 1)
- EFR3B (EFR3 homolog B)
- ELSPBP1 (epididymal sperm binding protein 1)
- ESRRA (estrogen related receptor alpha)
- FAXDC2 (fatty acid hydroxylase domain containing 2)
- FLT4 (fms related receptor tyrosine kinase 4)
- GK (glycerol kinase)
- GNA15 (G protein subunit alpha 15)
- GYG2 (glycogenin 2)
- HAAO (3-hydroxyanthranilate 3,4-dioxygenase)
- HDAC6 (histone deacetylase 6)
- HLA-DQB2 (major histocompatibility complex, class II, DQ beta 2)
- IBSP (integrin binding sialoprotein)
- IGF1R (insulin like growth factor 1 receptor)
- IGHM (immunoglobulin heavy constant mu)
- IHH (Indian hedgehog signaling molecule)
- IL1R1 (interleukin 1 receptor type 1)
- IRGC (immunity related GTPase cinema)
- KCNK12 (potassium two pore domain channel subfamily K member 12)
- KDM5C (lysine demethylase 5C)
- KIF1A (kinesin family member 1A)
- KLHDC8A (kelch domain containing 8A)
- KYNU (kynureninase)
- LAG3 (lymphocyte activating 3)
- LILRB3 (leukocyte immunoglobulin like receptor B3)
- LINC00597 (long independently transcribed non-coding RNA 597)
- LMTK2 (lemur tail kinase 2)
- LMX1B (LIM homeobox transcription factor 1 beta)
- LRRC37BP1 (leucine rich repeat containing 37B pseudogene 1)
- MAGI1 (membrane associated guanylate kinase, WW and PDZ domain containing 1)
- MAST2 (microtubule associated serine/threonine kinase 2)
- MBL2 (mannose binding lectin 2)
- MEAK7 (MTOR associated protein MEAK7)
- MFAP3 (microfibril associated protein 3)
- MLLT10 (MLLT10 histone lysine methyltransferase DOT1L cofactor)
- MTMR3 (myotubularin related protein 3)
- MYL3 (myosin light chain 3)
- N4BP1 (NEDD4 binding protein 1)
- NFATC4 (nuclear factor of activated T cells 4)
- NKX2-5 (NK2 homeobox 5)
- NMT2 (N-myristoyltransferase 2)
- NR5A2 (nuclear receptor subfamily 5 group A member 2)
- OR10H1 (olfactory receptor family 10 subfamily H member 1)
- ORC5 (origin recognition complex subunit 5)
- PADI2 (peptidyl arginine deiminase 2)
- PGAP3 (post-GPI attachment to proteins phospholipase 3)
- PHAF1 (phagophore assembly factor 1)
- PICK1 (protein interacting with PRKCA 1)
- PIN1P1 (peptidylprolyl cis/trans isomerase, NIMA-interacting 1 pseudogene 1)
- PLEKHM2 (pleckstrin homology and RUN domain containing M2)
- PMCHL1 (pro-melanin concentrating hormone like 1 (pseudogene))
- PRB3 (proline rich protein BstNI subfamily 3)
- PRELID3A (PRELI domain containing 3A)
- PRKG1 (protein kinase cGMP-dependent 1)
- PTCH1 (patched 1)
- PTGDS (prostaglandin D2 synthase)
- PVR (PVR cell adhesion molecule)
- PVT1 (Pvt1 oncogene)
- RANBP1 (RAN binding protein 1)
- RPL10L (ribosomal protein L10 like)
- RPL35A (ribosomal protein L35a)
- SLC7A8 (solute carrier family 7 member 8)
- SNCA (synuclein alpha)
- SPAM1 (sperm adhesion molecule 1)
- SYDE1 (synapse defective Rho GTPase activating protein 1)
- TBXA2R (thromboxane A2 receptor)
- TFPI (tissue factor pathway inhibitor)
- TTC12 (tetratricopeptide repeat domain 12)
- UTP14A (UTP14A small subunit processome component)
- VPS13A (vacuolar protein sorting 13 homolog A)
- XIST (X inactive specific transcript)
- ZNF528 (zinc finger protein 528)
- ZXDB (zinc finger X-linked duplicated B)

Decreased expression (100):
- ARID3A (AT-rich interaction domain 3A)
- ATP8B2 (ATPase phospholipid transporting 8B2)
- B3GALT4 (beta-1,3-galactosyltransferase 4)
- BCAS3 (BCAS3 microtubule associated cell migration factor)
- C1QTNF1 (C1q and TNF related 1)
- C9orf40 (chromosome 9 open reading frame 40)
- CARD8 (caspase recruitment domain family member 8)
- CATSPERZ (catsper channel auxiliary subunit zeta)
- CCDC71 (coiled-coil domain containing 71)
- CDK3 (cyclin dependent kinase 3)
- CORO2A (coronin 2A)
- CPEB1 (cytoplasmic polyadenylation element binding protein 1)
- CREB5 (cAMP responsive element binding protein 5)
- CSRNP3 (cysteine and serine rich nuclear protein 3)
- CYP2R1 (cytochrome P450 family 2 subfamily R member 1)
- DDX31 (DEAD-box helicase 31)
- DNAJB14 (DnaJ heat shock protein family (Hsp40) member B14)
- DOCK1 (dedicator of cytokinesis 1)
- EFNA3 (ephrin A3)
- EGF (epidermal growth factor)
- FANCF (FA complementation group F)
- FARP2 (FERM, ARH/RhoGEF and pleckstrin domain protein 2)
- FAT4 (FAT atypical cadherin 4)
- FBXL15 (F-box and leucine rich repeat protein 15)
- FBXW7 (F-box and WD repeat domain containing 7)
- FCHO1 (FCH and mu domain containing endocytic adaptor 1)
- FGGY (FGGY carbohydrate kinase domain containing)
- FLVCR2 (FLVCR choline and putative heme transporter 2)
- GLCE (glucuronic acid epimerase)
- GLS2 (glutaminase 2)
- GMEB1 (glucocorticoid modulatory element binding protein 1)
- H2AC13 (H2A clustered histone 13)
- H2AC17 (H2A clustered histone 17)
- HSD17B8 (hydroxysteroid 17-beta dehydrogenase 8)
- IFI44L (interferon induced protein 44 like)
- IFNAR1 (interferon alpha and beta receptor subunit 1)
- IL17RA (interleukin 17 receptor A)
- IL4R (interleukin 4 receptor)
- JHY (junctional cadherin complex regulator)
- KBTBD4 (kelch repeat and BTB domain containing 4)
- KCNS3 (potassium voltage-gated channel modifier subfamily S member 3)
- KCTD7 (potassium channel tetramerization domain containing 7)
- KLF2 (KLF transcription factor 2)
- LDAF1 (lipid droplet assembly factor 1)
- LSM14B (LSM family member 14B)
- MAGEF1 (MAGE family member F1)
- MAST3 (microtubule associated serine/threonine kinase 3)
- MATCAP2 (microtubule associated tyrosine carboxypeptidase 2)
- MATN3 (matrilin 3)
- MBTD1 (mbt domain containing 1)
- MMRN2 (multimerin 2)
- MON1B (MON1 vesicular trafficking associated B)
- MRM1 (mitochondrial rRNA methyltransferase 1)
- MTA2 (metastasis associated 1 family member 2)
- MYLK (myosin light chain kinase)
- NDE1 (nudE neurodevelopment protein 1)
- NT5M (5',3'-nucleotidase, mitochondrial)
- PARM1 (prostate androgen-regulated mucin-like protein 1)
- PCDHGB5 (protocadherin gamma subfamily B, 5)
- PCOTH (prostate and testis expressed opposite C1QTNF9B and MIPEP)
- PGGT1B (protein geranylgeranyltransferase type I subunit beta)
- PIM2 (Pim-2 proto-oncogene, serine/threonine kinase)
- PLD2 (phospholipase D2)
- PRR15L (proline rich 15 like)
- PRR4 (proline rich 4)
- QSER1 (glutamine and serine rich 1)
- R3HCC1L (R3H domain and coiled-coil containing 1 like)
- RAD54L2 (RAD54 like 2)
- RNF31 (ring finger protein 31)
- RNPEPL1 (arginyl aminopeptidase like 1)
- S100A3 (S100 calcium binding protein A3)
- SAP30L (SAP30 like)
- SCAMP4 (secretory carrier membrane protein 4)
- SCARA3 (scavenger receptor class A member 3)
- SH3TC2 (SH3 domain and tetratricopeptide repeats 2)
- SLC12A7 (solute carrier family 12 member 7)
- SLC35F6 (solute carrier family 35 member F6)
- SLC46A3 (solute carrier family 46 member 3)
- SMAD7 (SMAD family member 7)
- SMARCD3 (SWI/SNF related BAF chromatin remodeling complex subunit D3)
- SPAG4 (sperm associated antigen 4)
- SPIDR (scaffold protein involved in DNA repair)
- SULT1A2 (sulfotransferase family 1A member 2)
- SYNPO (synaptopodin)
- TCF7L1 (transcription factor 7 like 1)
- TMEM268 (transmembrane protein 268)
- TPST2 (tyrosylprotein sulfotransferase 2)
- TRAF2 (TNF receptor associated factor 2)
- TRIM66 (tripartite motif containing 66)
- TUBA3C (tubulin alpha 3c)
- UBOX5 (U-box domain containing 5)
- UGT8 (UDP glycosyltransferase 8)
- WDR4 (WDR4 tRNA N7-guanosine methyltransferase non-catalytic subunit)
- XK (X-linked Kx blood group antigen, Kell and VPS13A binding protein)
- ZFHX3 (zinc finger homeobox 3)
- ZNF215 (zinc finger protein 215)
- ZNF324 (zinc finger protein 324)
- ZNF671 (zinc finger protein 671)
- ZNF767P (zinc finger family member 767, pseudogene)
- ZNF862 (zinc finger protein 862)
